Silenced gene: METTL21C
Species: Homo sapiens
Database: CM4AI KOLF21J CRISPRi Gene Perturbation Atlas, Harmonizome

Up-regulated genes (204):
ADGRE3, ADH1A, AFMID, AIG1, AMIGO3, ANGPTL5, ANKRD33, ANKRD62, APOBEC3H, ARHGAP36, ARID1A, ARSH, ARX, BATF, BBS10, BMP5, BOD1L2, BPIFC, C5orf47, C8orf89, CA5A, CAGE1, CATSPERZ, CCDC166, CCDC27,
CCDC62, CCNP, CFAP276, CHRNA6, CHRNG, CLEC12A, CMTM5, CNGB1, COMMD2, COPZ2, CPSF4L, CTAGE9, CXorf58, CYP26C1, CYP4F22, DBX2, DDX53, DHRS3, DIABLO, DRC1, DSE, DUXB, ECD, EDN3, EXOC1L,
EXTL1, FAM135B, FCN1, FFAR4, FGFBP1, FIGLA, FNDC8, FOCAD, FOXA1, FOXC1, FOXK2, GADD45GIP1, GALR2, GDF6, GIMAP1, GIMAP4, GNB2, GNG8, GNRH2, GOLGA8H, GPR132, GPR139, GRK1, GSTA1, H2BC1,
H2BC3, HES3, HES7, HMGB4, HTR4, IFI6, IFITM10, IL26, IL2RG, IL5, IL6, INSRR, IQCM, KCNC2, KCTD21, KIRREL1, KLHDC9, KLHL35, KLHL41, KLRF1, LCN1, LDHAL6A, LDHAL6B, LETM1, LGALS9,
LHB, LMBRD2, LOC728743, LPA, LPAR5, LRRC25, LRRD1, MAG, MB, MGARP, MOG, MORN5, MS4A5, MSANTD4, MYO1A, NAT16, NAT9, NCF1, NEUROD2, NLRC4, NME8, NOA1, NPIPB8, NPPB, NPR3,
NWD2, OPRL1, OR14A2, OR2AG1, OR2I1, OR52A5, OR6C75, OSMR, OXT, P2RX1, PCDHB7, PCDHGA4, PDCD1, PDZRN4, PF4V1, PIGA, PIK3R6, PLA2G2A, PLEKHG4, PNOC, PNPLA6, PRAP1, PRDM13, PRMT1, PRR4,
PSKH2, PTGER1, PTPDC1, PTPN20, PTPRH, RGPD3, RHOXF2, ROPN1B, RUNX3, S100G, SAMD11, SAMD4B, SELE, SEPTIN12, SERPINB8, SIDT1, SIM2, SLC13A2, SLC25A52, SLC30A2, SLC5A7, SLC9A3, SLITRK1, SMCO3, SMIM12,
SMIM22, SOST, SPARC, SPHKAP, SPINK14, SPINK9, SPINT3, SRGN, SULT2A1, SUN5, TBXA2R, TEX12, TEX36, TLDC2, TMC3, TMEM205, TMEM207, TMPRSS9, TNFSF13, TPTE2, TRIM10, TSGA13, TSHZ1, TUBB1, UCN,
UTS2, VSIG10L2, ZNF703, ZNF831
